BRD-K61033289_15-Deoxy-?12,14-prostaglandin J2_PC3_6.0_h_10.0_um
Homo sapiens, Harmonizome dataset LINCS L1000 CMAP Signatures of Differentially Expressed Genes for Small Molecules

Set type: small molecule perturbation
Association: gene-small molecule associations by differential expression of gene following small molecule perturbation
Measurement: gene expression by L1000 assay

Increased expression (44):
CXCL10 CD163 1060P11.3 EPHX1 RHCG CHAC1 JUN PLCXD1 HSPD1 VWF AKR1B10 P3H2 S100A9 ABHD4 PIR MAST2 AKAP13 SPARCL1 FOXO1 BAG3 SERPINH1 ME1 ALDH3A1 FOLR1 TAC1
HMOX1 MLLT11 CD74 PMAIP1 GCLM GJA1 DDIT4 HSPA1A ITM2A HILPDA IL1R2 C1QB GUSBP3 CALML5 PLBD1 S100P VSIG4 C1QA HSPB8

Decreased expression (46):
- ADGRG6 (adhesion G protein-coupled receptor G6)
- ADO (2-aminoethanethiol dioxygenase)
- ALDH1A3 (aldehyde dehydrogenase 1 family member A3)
- ANXA1 (annexin A1)
- ARHGAP29 (Rho GTPase activating protein 29)
- ASPH (aspartate beta-hydroxylase)
- CCN1 (cellular communication network factor 1)
- CIAPIN1 (cytokine induced apoptosis inhibitor 1)
- CLDN3 (claudin 3)
- CPS1 (carbamoyl-phosphate synthase 1)
- CTBP2 (C-terminal binding protein 2)
- DDAH1 (dimethylarginine dimethylaminohydrolase 1)
- DUSP4 (dual specificity phosphatase 4)
- DUSP6 (dual specificity phosphatase 6)
- EGFR (epidermal growth factor receptor)
- EPB41L4B (erythrocyte membrane protein band 4.1 like 4B)
- FARP1 (FERM, ARH/RhoGEF and pleckstrin domain protein 1)
- FHL1 (four and a half LIM domains 1)
- FSTL1 (follistatin like 1)
- G0S2 (G0/G1 switch 2)
- GPX1 (glutathione peroxidase 1)
- HOXA10 (homeobox A10)
- IER3 (immediate early response 3)
- IGFBP3 (insulin like growth factor binding protein 3)
- LGALS1 (galectin 1)
- MSN (moesin)
- OLFM4 (olfactomedin 4)
- PCCB (propionyl-CoA carboxylase subunit beta)
- PLAUR (plasminogen activator, urokinase receptor)
- PXDC1 (PX domain containing 1)
- SCGB2A2 (secretoglobin family 2A member 2)
- SDC4 (syndecan 4)
- SERPINE2 (serpin family E member 2)
- SORL1 (sortilin related receptor 1)
- SOX4 (SRY-box transcription factor 4)
- SPARC (secreted protein acidic and cysteine rich)
- SPRY2 (sprouty RTK signaling antagonist 2)
- TFF1 (trefoil factor 1)
- TFPI2 (tissue factor pathway inhibitor 2)
- TIPARP (TCDD inducible poly(ADP-ribose) polymerase)
- TJP2 (tight junction protein 2)
- TNC (tenascin C)
- TXNDC9 (thioredoxin domain containing 9)
- VCAN (versican)
- VIM (vimentin)
- XPO7 (exportin 7)
